Organism: Homo sapiens
Source: Harmonizome dataset NIBR DRUG-seq U2OS MoA Box Gene Expression Profiles
Set type: drug perturbation
Association: gene-drug perturbation associations by differential expression of gene following drug perturbation
Measurement: gene expression by RNA-seq

Increased expression (13):
- FKBP1A (FKBP prolyl isomerase 1A)
- CIB1 (calcium and integrin binding 1)
- RPL31 (ribosomal protein L31)
- UCK2 (uridine-cytidine kinase 2)
- ITGB5 (integrin subunit beta 5)
- EIF4EBP1 (eukaryotic translation initiation factor 4E binding protein 1)
- TIMM8B (translocase of inner mitochondrial membrane 8 homolog B)
- RPL11 (ribosomal protein L11)
- MT1E (metallothionein 1E)
- PGP (phosphoglycolate phosphatase)
- SERP1 (stress associated endoplasmic reticulum protein 1)
- FDFT1 (farnesyl-diphosphate farnesyltransferase 1)
- VAPA (VAMP associated protein A)

Decreased expression (9):
- CPA4 (carboxypeptidase A4)
- FSTL1 (follistatin like 1)
- TPM1 (tropomyosin 1)
- CALR (calreticulin)
- KRT17 (keratin 17)
- WNT11 (Wnt family member 11)
- GLS2 (glutaminase 2)
- COL1A1 (collagen type I alpha 1 chain)
- DHRS2 (dehydrogenase/reductase 2)

Set: BA-10-WH12_10uM
Dose=10uM, N-[5-(1-methylcyclopropyl)-1H-pyrazol-3-yl]-5-(5,6,7,8-tetrahydropyrido[3,4-d]pyrimidin-4-yloxy)indole-1-carboxamide, VEGFR-2 (FLK-1/KDR) Inhibitors targeting KDR (Novartis, 56970466)
Link: https://pubchem.ncbi.nlm.nih.gov/compound/56970466
